sulfasalazine-1733
Homo sapiens, Harmonizome dataset CMAP Signatures of Differentially Expressed Genes for Small Molecules

Set type: small molecule perturbation
Association: gene-small molecule associations by differential expression of gene following small molecule perturbation
Measurement: gene expression by microarray

Increased expression (100):
ABCF2, AGTPBP1, ALDOB, AMBRA1, ANKRD12, ARHGAP33, ARHGDIA, ARL4C, ASCC1, ATP2C1, ATRX, ATXN2, AVL9, BCL2L14, BMAL1, BRPF1, C1QTNF3, CACNG4, CBX6, CCS, CDC42, CHD3, CNP, CNTFR, CRY1,
CTSE, DHFR, DPM1, ELK1, EMP1, EPHB3, ERCC6L, FASTK, FBXO3, FKBP15, FOLR1, GALNT3, GP2, H4C11, HTT, ITGA2B, KCTD13, KIF18A, KLF6, KLHL28, LLGL1, LPAR3, MBOAT2, MCC, MED20,
MED7, MPZL1, MSH3, NCAPH, NDRG2, NEFH, NIPAL2, NPTX1, NR4A3, OR2H2, PAFAH1B3, PCDH7, PDCD6, PIAS4, PLCB2, PLEK2, POFUT2, PRKAA1, PTK2, QTGAL, RPL18, RPL7, RPS4Y1, S100A14, SALL2,
SCAF4, SCARB2, SCML1, SEC31B, SEC63, SENP5, SIGLEC15, SIRT5, SMARCA5, SOD2, SPPL2B, SRD5A1, SRSF1, TANK, TCF3, TCTN1, TFCP2L1, TFDP2, TMSB4Y, TNFRSF21, USP34, WDR13, ZC3H13, ZNF606, ZNF839

Decreased expression (99):
ACIN1, ACSL5, ADGRA3, ARHGDIB, B3GNT2, BLMH, C1GALT1, CARD9, CBL, CEP131, CEP72, CEP85, CFAP74, CFL1, CNMD, CNPY3, CSTF3, CTRL, DCAF10, DMBT1, DONSON, DRD5, DYRK4, EDC4, FAM50A,
FCHO1, FGL1, FPGS, FTSJ3, GNA12, GNA13, GPATCH2, H2BC7, HAGH, HDAC9, IGLL3P, IL2RG, KIFC1, KIZ, KLF11, KMT5A, LDAF1, LIMD2, LOC390998, LOC642236, LRP5L, LZTR1, MAGOHB, MFSD12, MINDY3,
MPV17, MPZ, MRGBP, MRPS34, MTG1, NFE2, OGDH, ORM1, PCBD1, PEF1, PES1, PEX12, PHKG2, PI4KA, PIK3C2B, PILRB, PIP4K2C, PLCB3, PODNL1, PPM1G, PSKH1, PTPN4, PTPN9, RCBTB1, RFWD3,
RHPN1-AS1, SCO2, SLC29A3, SLCO4A1, SPX, STAR, STAT4, STIMATE, STRA13, STXBP2, TEX264, TGFBRAP1, TMA7, TOB1, TPX2, TRPM2, TSPAN32, TSPYL2, UBAC1, USP5, VPS11, WWC2, ZDHHC7, ZNF350
